raloxifene-388
Homo sapiens, Harmonizome dataset CMAP Signatures of Differentially Expressed Genes for Small Molecules

Set type: small molecule perturbation
Association: gene-small molecule associations by differential expression of gene following small molecule perturbation
Measurement: gene expression by microarray

Increased expression (98):
- GYPB (glycophorin B (MNS blood group))
- SCARB2 (scavenger receptor class B member 2)
- BICD1 (BICD cargo adaptor 1)
- CDKN2A (cyclin dependent kinase inhibitor 2A)
- PTPRA (protein tyrosine phosphatase receptor type A)
- SCD (stearoyl-CoA desaturase)
- LUC7L (LUC7 like)
- ETV5 (ETS variant transcription factor 5)
- LINC00216 (long independently transcribed non-coding RNA 216)
- SIRT3 (sirtuin 3)
- SHMT2 (serine hydroxymethyltransferase 2)
- PIGV (phosphatidylinositol glycan anchor biosynthesis class V)
- ADAM20 (ADAM metallopeptidase domain 20)
- EPHB1 (EPH receptor B1)
- C8B (complement C8 beta chain)
- EDA2R (ectodysplasin A2 receptor)
- PDE8A (phosphodiesterase 8A)
- HTRA1 (HtrA serine peptidase 1)
- HIF1AN (hypoxia inducible factor 1 subunit alpha inhibitor)
- AKR1B10 (aldo-keto reductase family 1 member B10)
- HTR6 (5-hydroxytryptamine receptor 6)
- TUBA4B (tubulin alpha 4b)
- VPS13B (vacuolar protein sorting 13 homolog B)
- CLIC4 (CLIC family member 4)
- CYP19A1 (cytochrome P450 family 19 subfamily A member 1)
- RALGAPA1 (Ral GTPase activating protein catalytic subunit alpha 1)
- BAIAP2 (BAR/IMD domain containing adaptor protein 2)
- AMFR (autocrine motility factor receptor)
- GPKOW (G-patch domain and KOW motifs)
- PRY (PTPN13 like Y-linked)
- DLGAP1 (DLG associated protein 1)
- CSN2 (casein beta)
- TMPRSS6 (transmembrane serine protease 6)
- ARSF (arylsulfatase F)
- RRP1B (ribosomal RNA processing 1B)
- ZNF592 (zinc finger protein 592)
- LMO3 (LIM domain only 3)
- MSH3 (mutS homolog 3)
- MVP (major vault protein)
- DOCK10 (dedicator of cytokinesis 10)
- KRT75 (keratin 75)
- ASCL1 (achaete-scute family bHLH transcription factor 1)
- CHRNA3 (cholinergic receptor nicotinic alpha 3 subunit)
- KAZN (kazrin, periplakin interacting protein)
- GM2A (ganglioside GM2 activator)
- LILRB3 (leukocyte immunoglobulin like receptor B3)
- OCRL (OCRL inositol polyphosphate-5-phosphatase)
- GGA2 (golgi associated, gamma adaptin ear containing, ARF binding protein 2)
- NUS1P3 (NUS1 pseudogene 3)
- PDE4DIP (phosphodiesterase 4D interacting protein)
- PGAP2 (post-GPI attachment to proteins 2)
- H2AC6 (H2A clustered histone 6)
- KLK10 (kallikrein related peptidase 10)
- PRB1 (proline rich protein BstNI subfamily 1)
- MLH3 (mutL homolog 3)
- ITIH5 (inter-alpha-trypsin inhibitor heavy chain 5)
- GRM7 (glutamate metabotropic receptor 7)
- DRC3 (dynein regulatory complex subunit 3)
- TPSAB1 (tryptase alpha/beta 1)
- CAMKV (CaM kinase like vesicle associated)
- NNAT (neuronatin)
- ATOX1 (antioxidant 1 copper chaperone)
- POU5F1B (POU class 5 homeobox 1B)
- BTN2A1 (butyrophilin subfamily 2 member A1)
- KLHL25 (kelch like family member 25)
- TMEM161A (transmembrane protein 161A)
- IRAG2 (inositol 1,4,5-triphosphate receptor associated 2)
- TMF1 (TATA element modulatory factor 1)
- TNK1 (tyrosine kinase non receptor 1)
- GAST (gastrin)
- SLC11A2 (solute carrier family 11 member 2)
- LCN2 (lipocalin 2)
- VAC14 (VAC14 component of PIKFYVE complex)
- CDC14A (cell division cycle 14A)
- SMOX (spermine oxidase)
- MOB3B (MOB kinase activator 3B)
- PATZ1 (POZ/BTB and AT hook containing zinc finger 1)
- PLAAT2 (phospholipase A and acyltransferase 2)
- PTGDS (prostaglandin D2 synthase)
- PRPF18 (pre-mRNA processing factor 18)
- PPM1F (protein phosphatase, Mg2+/Mn2+ dependent 1F)
- RRP12 (ribosomal RNA processing 12 homolog)
- TCF3 (transcription factor 3)
- CUX1 (cut like homeobox 1)
- AR (androgen receptor)
- BATF (basic leucine zipper ATF-like transcription factor)
- FBRS (fibrosin)
- ZKSCAN1 (zinc finger with KRAB and SCAN domains 1)
- MTERF4 (mitochondrial transcription termination factor 4)
- KDM8 (lysine demethylase 8 (putative))
- KLRD1 (killer cell lectin like receptor D1)
- SPAM1 (sperm adhesion molecule 1)
- ARHGEF10L (Rho guanine nucleotide exchange factor 10 like)
- PTCD1 (pentatricopeptide repeat domain 1)
- NRG1 (neuregulin 1)
- AVIL (advillin)
- H2BC10 (H2B clustered histone 10)
- HK2 (hexokinase 2)

Decreased expression (99):
- ACOX2 (acyl-CoA oxidase 2)
- ADGRA3 (adhesion G protein-coupled receptor A3)
- ASAP1-IT1 (ASAP1 intronic transcript 1)
- BCL7B (BAF chromatin remodeling complex subunit BCL7B)
- BHMT (betaine--homocysteine S-methyltransferase)
- BICC1 (BicC family RNA binding protein 1)
- BTBD18 (BTB domain containing 18)
- CA9 (carbonic anhydrase 9)
- CACNA2D2 (calcium voltage-gated channel auxiliary subunit alpha2delta 2)
- CARD9 (caspase recruitment domain family member 9)
- CD68 (CD68 molecule)
- CDC37 (cell division cycle 37, HSP90 cochaperone)
- CEACAM21 (CEA cell adhesion molecule 21)
- CLEC2B (C-type lectin domain family 2 member B)
- CNGB3 (cyclic nucleotide gated channel subunit beta 3)
- COG7 (component of oligomeric golgi complex 7)
- CRYBB2P1 (crystallin beta B2 pseudogene 1)
- CST4 (cystatin S)
- DGAT1 (diacylglycerol O-acyltransferase 1)
- DRC9 (dynein regulatory complex subunit 9)
- DSG2 (desmoglein 2)
- FBXL15 (F-box and leucine rich repeat protein 15)
- FSTL4 (follistatin like 4)
- GAGE3
- GUSBP3 (GUSB pseudogene 3)
- HCG9 (HLA complex group 9)
- HERC3 (HECT and RLD domain containing E3 ubiquitin protein ligase 3)
- HERC6 (HECT and RLD domain containing E3 ubiquitin protein ligase family member 6)
- HMX1 (H6 family homeobox 1)
- HOOK2 (hook microtubule tethering protein 2)
- HYAL1 (hyaluronidase 1)
- IFT56 (intraflagellar transport 56)
- IL15RA (interleukin 15 receptor subunit alpha)
- IL22 (interleukin 22)
- ITIH3 (inter-alpha-trypsin inhibitor heavy chain 3)
- JMJD4 (jumonji domain containing 4)
- KCNA1 (potassium voltage-gated channel subfamily A member 1)
- KIR2DL5A (killer cell immunoglobulin like receptor, two Ig domains and long cytoplasmic tail 5A)
- KLC2 (kinesin light chain 2)
- KLF15 (KLF transcription factor 15)
- KLHL3 (kelch like family member 3)
- KRT23 (keratin 23)
- LHB (luteinizing hormone subunit beta)
- LIAS (lipoic acid synthetase)
- LMAN2L (lectin, mannose binding 2 like)
- MBNL3 (muscleblind like splicing regulator 3)
- ME3 (malic enzyme 3)
- MFAP2 (microfibril associated protein 2)
- MYOC (myocilin)
- NCS1 (neuronal calcium sensor 1)
- NDST2 (N-deacetylase and N-sulfotransferase 2)
- NFKBIL1 (NFKB inhibitor like 1)
- NR1H3 (nuclear receptor subfamily 1 group H member 3)
- OMG (oligodendrocyte myelin glycoprotein)
- OVGP1 (oviductal glycoprotein 1)
- OVOL1 (ovo like transcriptional repressor 1)
- PCTP (phosphatidylcholine transfer protein)
- PF4 (platelet factor 4)
- PISD (phosphatidylserine decarboxylase)
- PRR11 (proline rich 11)
- PRR15L (proline rich 15 like)
- PUS7L (pseudouridine synthase 7 like)
- QTRT1 (queuine tRNA-ribosyltransferase catalytic subunit 1)
- RABL3 (RAB, member of RAS oncogene family like 3)
- RABL6 (RAB, member RAS oncogene family like 6)
- RASIP1 (Ras interacting protein 1)
- RCAN2 (regulator of calcineurin 2)
- RDH8 (retinol dehydrogenase 8)
- RHBDD3 (rhomboid domain containing 3)
- RLBP1 (retinaldehyde binding protein 1)
- RNASE3 (ribonuclease A family member 3)
- SETMAR (SET and mariner transposase domain methyltransferase)
- SHPK (sedoheptulokinase)
- SIGLEC15 (sialic acid binding Ig like lectin 15)
- SLC39A7 (solute carrier family 39 member 7)
- SLC4A2 (solute carrier family 4 member 2)
- SLIT2 (slit guidance ligand 2)
- SNRNP35 (small nuclear ribonucleoprotein U11/U12 subunit 35)
- SPON2 (spondin 2)
- SPP2 (secreted phosphoprotein 2)
- TCN2 (transcobalamin 2)
- TCP10L3 (t-complex 10 like 3 (pseudogene))
- TESC (tescalcin)
- THBS3 (thrombospondin 3)
- TMEM39B (transmembrane protein 39B)
- TMPRSS5 (transmembrane serine protease 5)
- TMSB15B (thymosin beta 15B)
- TPSD1 (tryptase delta 1)
- TPSG1 (tryptase gamma 1)
- TRAPPC12 (trafficking protein particle complex subunit 12)
- TSPO2 (translocator protein 2)
- TUFT1 (tuftelin 1)
- WASHC3 (WASH complex subunit 3)
- WDR46 (WD repeat domain 46)
- WDR62 (WD repeat domain 62)
- ZDHHC8BP (ZDHHC8B, pseudogene)
- ZFP30 (ZFP30 zinc finger protein)
- ZNF211 (zinc finger protein 211)
- ZNF271P (zinc finger protein 271, pseudogene)
